STK24 knockdown 96h HA1E
Homo sapiens, Enrichr library L1000 Kinase and GPCR Perturbations

Set type: genes differentially expressed after knockdown, knockout, mutation or overexpression of the named gene
Resource: https://clue.io/

Up-regulated or higher (300):
LOC257152, NEK3, POM121L2, TRIM48, ING4, BAIAP2, KHDC4, URB1, PLXNB2, RAPGEF3, GFM1, SNAPC4, GJA1, ELK4, MAGEC1, POFUT2, RPL9, CBR4, MCM3AP, TBL2, ZNF174, ZNF205-AS1, FBXO38, TEX261, HERC3,
TFDP1, PACC1, DFFB, MED20, CREBZF, PEX26, MAP1A, LINC00574, PLXNB1, MIEF1, H4C7, LOC400084, ADRA1A, ZNF3, BRWD1, BMP10, MAGEC2, LYZL6, ALLC, RPS18, NT5M, UBE2I, RPS10, MED25, NIPAL3,
C19orf73, UPK3A, SLC26A1, KCNC4, FUBP1, MRM1, NPY4R, SCRN3, ARID4A, CRHR2, LMTK2, KCNA10, KCNQ4, SSX3, YY2, CPSF4, GATA2, GRIN2C, SLC6A20, DRICH1, PGP, NBR2, FZR1, TAGLN, GPR135,
PPIL2, CDK5R1, DEPDC5, TREH, RPS3A, NPTXR, TTC38, LZTR1, PXDN, KCNK1, PFKFB4, DOCK5, SLC5A2, DDX42, HPCAL4, RPL7A, EDA2R, USP49, FKBP4, ERP44, CHD5, HLA-DRB4, FBXW4P1, TBXA2R, SLC6A2,
ICA1, TPSG1, FAM106A, PROZ, ATXN7L1, PCDHGA9, ACVR1B, FFAR3, ZNF614, STEAP1, THAP3, DHRS1, MRPS12, HNF4A, PTPN6, REM1, NEUROD4, ADAMTSL4, ZKSCAN5, MAPK4, PEX11A, PEG10, RBM26, DTX2P1-UPK3BP1-PMS2P11, SLC16A8,
CDK13, XYLB, MCF2, TUT1, GLP2R, SMIM8, MAPK8IP3, CPN1, FGFR2, CACNA1B, CYP2C19, RPL41, NEUROG3, ARK2N, TBC1D29P, SLC30A4, ENOX2, USP29, C1orf35, ARL2BP, GPR75, TPT1, RPL23A, RPS24, PTH1R,
OXT, ICAM5, IGF2R, ZNF343, KIT, KRT35, G6PC1, ESS2, HNF1A, RND3, WIF1, KLHL22, NYX, TAF7L, MLLT10, C14ORF56, GTF3C5, GDF5, WDR59, UBE2L3, OR1F2P, VPS50, ZC3H7B, AZGP1P1, UBC,
IZUMO4, ZNF839, PDCD6, TMEM177, HTR7, QTGAL, RAB14, MPIG6B, HERC2, SNAP91, PDE12, EFCC1, BIN3-IT1, LYRM9, COQ8A, PDE3A, PPIA, PRSS50, UNC5C, ZNF444, SLC38A7, NECTIN1, EPHA3, ECEL1, PPP6R2,
SNHG20, GCKR, APC2, IL1RN, RINT1, KMT2D, CBLL1, ASIC4, TRMU, SLC25A42, ZER1, SLC39A9, ZNF510, OCRL, ATF7, KCNJ9, FTCD, FETUB, MAGEB1, CLASP2, PTPRJ, CHRNB2, SPPL2B, PCID2, ZNF10,
WDR77, HMX1, GABRR2, ANTXR1, USP6NL, ZNF571, PRSS22, ACSL6, POLR2L, TRPC7, CDKN2A-AS1, FUT5, EEF1A1, SARDH, KRT36, PRO2012, ZKSCAN4, MED27, PTPN21, HAND2, RPS28, RPL32, SYNJ1, NOP14-AS1, PRKCD,
CRYGA, ZNF133, COA4, TMEM209, VWA8, PRKAA1, UGGT2, MMP24, CHRNA4, GPR107, MCFD2, ATP6V0A1, TMEM238L, ACR, PKLR, CYP39A1, NKX2-5, HOXD13, POU3F3, ZHX3, CCN2, CNOT4, MAST1, RPS23, CT55,
GOLGA6A, IL21, OR7A17, DRG2, WDR25, FAM163A, PUS7L, ZNF446, PMS2P2, NR1I3, NEU2, ZMYM2, ONECUT1, RREB1, RPS14, FXN, FBXO22, VPS13A, INPP5B, ATPAF2, BTRC, VEZT, GPR22, OVOL1, FCN2

Down-regulated or lower (300):
ACSM1, ACVR2B, ADGB, AGTR2, AHCYL2, AKAP3, AKAP8, AKIRIN2-AS1, ALOX15, ANKMY1, ANXA2P3, AP5S1, APAF1, APBB1IP, ARHGAP26, ASAP3, ASCL3, ATF7IP, ATG10, ATP2B3, ATP6V1D, ATXN3, BIN2, BLTP3B, BLVRA,
BMP8A, BTC, C11orf16, C1orf159, C22orf46P, C3orf36, CACNG1, CAVIN3, CCDC30, CCDC33, CD80, CDC25B, CDK2, CDK3, CDKL1, CEACAM3, CGGBP1, CHMP1A, CHRNB3, CHST8, CNGB3, CNR2, CNTNAP3B, COL4A1, CR1,
CSF2RA, CYP2A13, CYP2F1, DENND2A, DIAPH2, DLGAP1, DMAC2, DMC1, DMWD, DNAAF1, DNAH9, DNAI2, DNAJB12, DNAJC13, DOP1B, DRC3, DSN1, EFCAB6, EIF4G2, ELAVL1, ERAP2, ERBB3, ERCC4, ETV7, FAM110D,
FAM149B1, FAM193B, FASLG, FBXO5, FER1L4, FGD2, FGF23, FGF3, FKRP, FLJ11292, FLJ13224, GABRA4, GDNF, GFRA3, GINS4, GIPR, GMIP, GOLGA2P5, GPR31, GPR32, GRM7, GSK3A, GUCY1A2, H2BC3, HDGFL3,
HEXA-AS1, HHLA2, HMGB3P1, HTR1A, IFNA2, IL16, IL27RA, IL9, INPP5E, INPP5K, IQCK, KCNAB3, KCNE1, KCNH4, KCNK7, KDM5A, KDSR, KLF8, KLHL35, KPNA6, KRT8, KRT85, LAMA1, LIMS2, LOC100131298,
LOC100131510, LOC100287483, LOC100507009, LOC57399, LOC730227, LPP, LRAT, LRRC23, LRRN2, LZTS1, MACF1, MAP3K6, MAP7D3, MAPK9, MBL1P, MBTPS1, MCM3, MCPH1, MKRN3, MPZ, MSN, MTMR8, MTOR, MUS81, MYL10,
MYL7, MYO9B, MYOG, NDUFA9, NME6, NOCT, NOP56, NPAP1, NPAS1, NPHP1, NRDE2, NSMCE4A, NUDT7, OGFRL1, OPN1SW, OPRM1, OR2B6, OR2J2, P4HA2, PAPPA2, PBOV1, PBRM1, PCDH1, PDE8A, PDGFB,
PDIA6, PDLIM7, PFN1, PHF24, PIK3CD, PITX3, PIWIL2, PLA1A, PLA2G10, PLA2G2E, PLA2G3, PLAAT2, PLCE1, PLEKHA4, PNPLA2, POLE, POLR3F, POU3F1, PPP3CC, PPP4R2, PRDM4, PRIM1, PRKAA2, PRKN, PRKY,
PRO2964, PRX, PSG1, PSIP1, PSMB1, PSMC3IP, PTCH2, PTPN2, PUF60, PWP1, RACK1, RAD51, RAD51B, RAD54L, RBBP9, RBL1, RDH8, REEP5, RERGL, RGS6, RIBC2, RIF1, RIN3, RNF14, RNF31,
RPA2, RPGR, RPL23AP32, RPL3L, RSPH14, RSU1, RXFP3, S1PR4, SBSPON, SCIN, SCNN1G, SDC1, SDHB, SEC14L3, SERPINB10, SERPINB9, SH2D3C, SIPA1, SIPA1L3, SKA1, SKAP1, SLAMF1, SLC14A2, SLC25A40, SLC2A6,
SLC66A1, SLCO5A1, SLTM, SMC5, SNX4, SOCS1, SPART, SPG21, SPTLC2, ST3GAL6, ST8SIA2, STAB2, STAG1, STX2, TAAR3P, TAB1, TACR1, TAF1B, TAF7, TBC1D1, TBX19, TES, TEX11, TMPRSS5, TNR,
TNS1, TP53AIP1, TP53I11, TP73, TRAF2, TRAV8-3, TRBC2, TREM1, TRIM46, TRIM58, TTC12, TUB, UBE2D1, UBE3A, UCP3, USP16, UTP20, WNT1, WNT6, YIF1B, ZNF208, ZNF391, ZNF609, ZNF613, ZNF76
